# BRD-K16915521

Organism: Homo sapiens
Source: Harmonizome dataset LINCS L1000 CMAP Chemical Perturbation Consensus Signatures
Set type: small molecule perturbation
Association: gene-small molecule associations by differential expression of gene following small molecule perturbation
Measurement: gene expression by L1000 assay

Increased expression (177):
SOCS2, CCN4, PTPRD, PTGIS, CCN2, HSD11B1, ROCK2, IL5RA, FGFR1, BICC1, ABCC2, PHC2, DKK2, GCFC2, SMAD3, COL5A2, TSKU, SLC20A1, PDE1A, TGFBRAP1, MFAP4, CTSK, HOMER1, FAT4, DKK1,
FZD1, ABCC9, FBLN2, REV1, SHLD2, CAMKK2, HPD, RDH14, F2RL1, COL2A1, DUSP6, TNFAIP6, NOP14, DACH1, LIF, ISG20, ALDH1A3, F9, KERA, AFF2, SOD3, FOSL1, AQP9, FEZ2, EBLN2,
EPHA2, F12, GPR153, TTC31, CEL, VPS54, NEDD4, NAB1, TFPI, C1QTNF3, ANKRD28, ABCC6, EPYC, COL16A1, SYNE1, GLYAT, ZNF423, GALNT6, PMS1, SERPINF1, OR1G1, WDR43, JMJD1C, NMT2, SNX1,
NPHS2, HMG20A, GFOD1, WEE1, RNF44, PKP1, TGFB1I1, NDST2, NPY5R, LIPC, HTR2B, DDN, CAPRIN2, B4GALT6, BHLHE40, MBD1, APOA2, IGF1R, MFAP2, MLH3, PRKCQ, MMP2, SPRY1, UTP14A, ECT2,
ZCCHC24, AKAP8, TGFB3, CACNA1G, PTCD3, TM4SF1, PUM3, WWC3, DYNLL1, OMD, ANGEL2, DUSP5, SETBP1, PRMT8, GTF2IRD1, ALDH8A1, SLC16A4, NYNRIN, FNDC3A, THBS3, PAH, PPRC1, IGF2BP3, RNF4, LAMC2,
MAST4, NDE1, SERTAD2, CEP290, DKC1, MAP4K5, SLC27A2, LAMB1, PPP1R16B, SOWAHC, IL1R1, MST1, TRAF5, SALL1, INTS14, CORO2B, THPO, KCNA5, PDE4C, FAM193A, TOMM34, FBLN1, SMAD2, SPRY2, NLRP1,
NEK9, CYP2C9, ZNHIT6, MRPS30, ECM2, TPBG, KCNJ15, SPON2, PER2, ASPN, ISLR, TTR, STAMBP, TRAF3, EXOSC10, SAR1A, SEM1, ABCB11, EDAR, CDK17, CCDC25, CYP4A11, LCMT2, FOXN3-AS2, TAF1D,
CYP27A1, AMACR

Decreased expression (190):
PRKACA, SCPEP1, SMARCD2, RNASET2, MECR, APLP1, MT3, NRXN1, NUPR1, RAB3A, COX8A, GLE1, PEG3, GNG3, TMED9, OAZ2, SSBP3, DIRAS3, SAE1, NAGA, SLC1A1, KCNQ1, GPX4, KCNN3, GH2,
CHGB, MAX, MGST2, CD180, CREB3, NCKAP1L, ASTN1, RND2, BAIAP3, ZNF227, PNPLA2, SUSD4, TUBBP5, SUGP1, CRYBA2, CALM3, PIP5K1A, COPE, LSM4, P3H2, GCAT, BORCS6, NSFL1C, CEP70, AAMP,
PLEKHO1, HLA-DMA, ATP6V0D1, LGALS9, NR2E1, GCDH, HLA-DRB6, PBX3, PSAP, ATP6V1A, FKBPL, AKIP1, RAB5C, RNASE6, IFI30, TMEM255A, PAK4, OAZ1, ZNF250, STIP1, FOXL2, PEA15, NAPA, BSCL2, SV2A,
NHERF1, OAZ3, OXTR, RPS6KB1, SELENOW, GABRB1, SYNGR2, PLD1, ZNF177, IGLL1, PMP2, ADAM5, CLEC4M, SPINT2, ARMC7, FABP7, SLCO1C1, TAF10, DNM2, ANKRD13C-DT, CTSD, ARRB2, RETSAT, FDXR, GRAMD2B,
ZNF253, POLR2L, ZNF528, MYBPC1, L1CAM, CIITA, INHA, CBS, EXT1, LIN7B, SAC3D1, BEST2, MAPK11, ATG3, PDE6D, DDX25, FZR1, FADS3, NTSR2, ONECUT1, DNAJC7, PTCRA, OVOL2, GSTM1, ZDHHC11,
SLC25A23, HLA-DOA, P2RY1, TBCB, AP2M1, GSTM2, TTLL7, TNNI3, PDAP1, GABBR2, CRYGA, TRIM36, MEP1B, SIGLEC8, CDC34, GPD2, AP2S1, ARHGEF26, MYBPH, FUS, PYCR1, OLFM1, TPD52L1, LMBR1L, CYP21A2,
BAK1, CAMK2G, CWC25, PGAP4, SLC18A2, HSPB1, DEPTOR, ATOH1, AHSA1, VPS26C, PTP4A1, WHR1, NAGK, SIGLEC7, BBC3, HEBP2, COMMD9, RIBC2, LIMK1, MRPL18, PBXIP1, DLG4, RNPEP, SLC16A3, ZNF419,
PSMC4, ASIC3, SSNA1, MLF1, ARHGEF3, TAF15, SYK, OCEL1, SNF8, ZER1, CHGA, TACR2, PLP1, SCAMP2, SPEG
